Organism: Homo sapiens
Source: Harmonizome dataset NIBR DRUG-seq U2OS MoA Box Gene Expression Profiles
Set type: drug perturbation
Association: gene-drug perturbation associations by differential expression of gene following drug perturbation
Measurement: gene expression by RNA-seq

Increased expression (411):
TREM2, CDPF1, GDF15, KRT17, CSRP1, MT2A, LCE1C, AVPI1, KIFC3, FDXR, ID3, CRYAB, KISS1, BCL2L1, INSL4, KRT34, VGF, ATP6V0B, TM4SF1, TGM2, PTPRN, NOP53, NECTIN4, IL18, TIMP1,
NPDC1, PLK3, FST, BEX2, SEC61A1, SMAGP, CCL3, HRAS, EPHA2, CCN2, IL1A, GIT1, SCAMP3, SDC4, SLC52A2, PRR9, CLTB, LAPTM5, IL11, IER3, UPP1, PHLDA3, CST3, MAFF, BCL2A1,
RFNG, UBALD2, NNMT, KRT81, RBM38, COL4A2, C11orf24, LINC02762, SLAMF9, MICALL1, HRNR, RNASE7, FXYD5, TPST1, CCND3, SLC9A1, BUD31, LGALS7B, DNMBP, ISG15, OSBP2, LTBR, PHC2, SUGCT, MARK4,
GAS2L1, TRAF4, NINJ1, LRP10, GRHL3, FLYWCH1, C11orf68, ETV4, SACK1H, TP53I3, ESM1, CD44, DUSP7, NSMF, SPNS1, GRAMD1B, CMBL, NR4A3, RAPGEF1, CLMB, RHOF, FAAP20, PITPNM1, CIAO2B, ACTR1A,
CD59, SLC48A1, CNPY3, FIBCD1, SEC14L2, KCNG1, GALE, TENM4, GRINA, PMEPA1, MPG, AUP1, SCG5, NR4A1, MIMS2, SRMS, CSNK1E, ECE1, PLEKHM2, PCSK1N, CCL3L1, TNIP1, PIDD1, PDLIM4, DUS1L,
SDC1, PGF, MMP3, PARD6G, CUEDC2, GPAA1, HAGH, DNLZ, CHPF, DUSP5, ENG, CCNO, STARD10, SERTAD1, POMGNT1, CDC42EP1, ZNHIT2, DUSP12, RPS19BP1, LAMA1, SAMM50, NIBAN2, EPAS1, CIB1, AEBP1,
INKA2, BAD, SCRIB, AREG, ZP4, LAMB3, GPX1, TSSC4, CYGB, IRAK1, SLC2A1, PLOD3, HMOX2, PHLDA2, MFGE8, MAPKAPK2, HBEGF, CHST8, HDAC5, CSF2, TMEM54, SERPINA1, TGFA, PLEKHF1, TNFRSF14,
CYFIP2, TRIP6, ABHD14B, SMPD1, SEMA7A, NDUFAF8, DRAXIN, RABGGTA, COQ8A, SEMA3F, CARD19, MCC, FBXL18, PLXNB2, FOSL1, MAP7D1, MAF1, S100A6, APOBEC3C, MLF2, QSOX1, VAMP5, CYB5R3, LSM10, SIRT2,
FMNL1, MCRIP2, MIB2, SMOC1, BLCAP, DPYSL4, KRT7, CORO7-PAM16, LTBP3, NSUN5, PPIB, SLC25A37, MAFK, IMP4, YBX3, G0S2, PIGT, NME1, UBTD1, NEDD4L, GPR137, ZFYVE27, DGKA, RGMA, CD82,
WDR45, SSR3, GSK3A, PADI4, MYO1E, MARCO, PLAU, TRIM8, CSNK2B, TPRN, CLEC11A, NFKBIB, SPHK1, ENKD1, RFTN1, GRN, RNASEK, CAMK1, GDPD5, BAX, TIMM17B, GREB1, EMILIN2, SMOX, SLC25A39,
METRNL, DVL1, MAP4K2, PLEC, ANKRD1, PHPT1, PNPLA6, AK1, YPEL3, CTPS1, MPST, AURKAIP1, SLC52A1, TSTD1, ABTB1, DNPEP, DVL3, TP53I13, SYTL3, CTDSPL, TCIM, ZMYND19, SMIM29, NLRP3, PWWP2B,
METTL26, HGS, TSLIG3C, GSDMD, RPS2, CTSD, CLN6, SHANK3, STARD3, RIPOR1, P3H2, TEAD4, LYPLA2, MAP3K11, EEF1AKMT4, APLP1, DHRS11, MAP2K3, PLAUR, NCOR2, AGPAT2, BTG2, KIF1C, ITPA, CCL4,
KHDRBS3, OPCML, ADCY6, SAA2, SLC75A1, NDRG1, ZDHHC1, QTGAL, TMEM238, CDIP1, SYTL1, EBI3, FAM50A, URM1, ZNF358, MCAT, GAA, PSMB8, ZNF703, POMZP3, TPGS1, LGALS3BP, PTPRU, NUDT1, NADSYN1,
TOMM40, B4GALT2, ETNK2, SH3GL1, KLF16, PRAF2, INO80E, EXOSC5, GLRX, MSX1, ATP1A4, GPR3, HPCAL1, FAM167A, ANKRD39, NDEL1, SERINC3, AXIN1, C1D, DMWD, TMOD1, EMP3, SPATA20, EXOSC4, CLCN2,
ZBED2, ZDHHC18, RGS4, GAPDH, OBSL1, CES2, RNASEH2A, SH3GL2, MOGS, HMGA1, NFKB2, TAPBP, KCNMA1, TNFAIP1, GPR108, MFAP5, CYSRT1, PPFIBP1, LMF2, BRAT1, SLC66A1, CHST2, ATP6V1F, HLA-E, PSMD3,
CDC34, TSPAN1, DMAC1, AMPD2, NBEAL2, RPL37A, TACC1, EXTL3, IFFO2, VPS51, ARID5A, MAD1L1, ZYX, DDA1, VPS25, OTUB1, PPARD, CHPF2, ANTXR1, HSF1, RAC2, STK32C, ARHGEF19, SURF1, RGS16,
RIN1, ATG16L2, BMP7, EGLN2, PARP10, UNC5B, CLPTM1, PTPN7, CISH, FASN, POP7

Decreased expression (361):
DHRS2, TPM1, TMSB4X, SCD, ANXA2, TUBB, MCM6, MAGED1, CDKN3, RRM2, FDFT1, SRSF7, PIF1, ERG28, CLPTM1L, PLCXD1, TUBA1B, GADD45B, BMP4, HNRNPD, SRSF2, STMN1, KRT10, SFPQ, HNRNPA2B1,
SH3D19, PDLIM1, MCM3, CKS2, HAPLN1, CXCL14, CDC20, SRSF3, AURKA, BIRC5, HNRNPA1, HSPA1A, HMGB2, CNN3, CCNB1, RCOR3, HSP90AB1, ACTG1, JPT1, TUBA1C, NPM1, MELK, ZXDB, NAP1L1, ANP32B,
TACC3, SNUPN, KIF20A, CIRBP, PCLAF, YWHAQ, TUBA1A, PTGES3, AP1M2, MKI67, SNRPA1, ITGAE, USP39, CDC42, PARP2, DTYMK, SQLE, LOXL4, SET, PPIA, PRDX1, EBPL, C1orf198, SMAD6, RECK,
CTNNAL1, E2F2, MAB21L4, ARHGEF39, TUBB4B, WNT6, MRPL48, DBI, RBM3, XPO1, NOP56, LDHA, MCM7, SEPTIN3, SOX4, XRCC5, FADS2, TMEM37, COL8A1, MN1, PGRMC2, HNRNPDL, CTSC, WNT11, VMP1,
CAVIN1, CDCA8, ZKSCAN2, CENPF, CDCA3, PTMA, MSH6, KNSTRN, DUT, NUSAP1, HSPB1, SRSF1, HSD17B4, SERBP1, CCNB2, TCEAL2, ANKRD11, SNRPG, TPX2, KHDRBS1, SUB1, ERBIN, KTN1, SKA2, RPL23A,
DNAJC9, APEX1, HPS4, HNRNPAB, PSRC1, CEP41, KIF22, EDN2, KPNA2, RAN, CBX3, SMC4, DNAJC5, CYB5A, SLC29A2, LRRN1, ILF2, FBXO5, UBE2E3, HMGB1, ANP32A, PRMT6, TMSB15B, FOXS1, CCBE1,
APOLD1, CALM2, KPNB1, GINS2, USP22, TMEM14B, CLNS1A, PFDN1, RPS27A, MORF4L1, TROAP, RHOA, NONO, NUP62, HJURP, CCT4, KCNMB4, NCAPD2, GNB1, SUN2, CYCS, TMPO, SCLT1, ZNF514, NDUFB4,
TEF, CNOT1, RBM10, ATRX, TNNI3, DLGAP5, LPIN1, GSTM4, DHCR7, SUPT20H, PGK1, KIF2C, SMG9, NFIB, RPS17, VIM, CENPH, GXYLT2, SOAT2, HNRNPM, DEPDC1B, KIF4A, TMEM256, BUB1B, CDKN2C,
ESPL1, ASF1B, CSDE1, SIVA1, CPA4, PRC1, LMBR1, ATP5PF, IDH1, NCOR1, CRY2, CMSS1, HUWE1, MXD3, UQCRQ, RSL24D1, NASP, PTRHD1, FZD2, PGRMC1, PCLO, SNX5, SRSF6, OIP5, SS18L2,
UBC, CDCA2, SLC44A1, ZNF512, BCCIP, TIMM8B, HNRNPH1, FXYD6-FXYD2, SEC22C, SNAPIN, TRA2B, PTTG1, PSMG2, CALM1, TCF7L2, CCT5, RPL12, KIF15, CDK4, RAB11FIP4, SOD1, NREP, RPL5, LACTB, ZCRB1,
BCLAF1, SRP14, ANXA10, TMEM200C, RPL6, GID8, CLIC4, KMT2E, NUDT6, KIFC1, RPS28, IST1, SPARC, HNRNPC, RPL36AL, LDHB, NARS2, XRCC6, RAD18, ACSL3, GPR107, SRSF5, FSTL1, ZNF90, RPL27A,
MRTFB, FTH1, SCX, EZH2, PER3, LUC7L3, MGST3, VDAC1, ACOT13, LMCD1, YPEL1, WASHC5, RALGPS2, RBMX, TLCD2, CEP192, CDC25C, KIF5B, HNRNPK, SRSF4, CWC25, ENAH, CHD4, FAM111B, EIF1B,
NAA16, SUGP2, ORC6, SHOC1, KIF23, SREBF1, TFDP1, KIF18B, MSMO1, PSMB1, NR2F2, RCC1, EIF5, RASSF4, CACYBP, PCMT1, GCFC2, XRN2, LAMA5, ASPM, TENM3, SETD2, RBM14-RBM4, ZNF281, NACA,
DIO2, MAP3K4, RMI2, ECI2, BOD1, IGF2BP2, QSER1, GLI2, TOMM7, ANAPC15, EDIL3, ARMC8, MSH2, ANAPC11, AMPH, RNF115, RMDN1, ACKR3, SDC2, PIAS2, CCDC167, HMGB3, NDC80, SRSF9, NDUFS2,
TAF7, ABCB7, ADAM9, PRAME, DAG1, CCT6A, TRAPPC2, QKI, PLEKHG3, BEST1, ANKRD40

Gene set: CB-32-EI69_10uM
Dose=10uM, Clofarabine, DNA Polymerase Inhibitors;Ribonucleoside-Diphosphate Reductase Inhibitors targeting POLA1, RRM1 (Novartis, 119182)
Link: https://pubchem.ncbi.nlm.nih.gov/compound/119182
